Organism: Homo sapiens
Source: Harmonizome dataset RummaGEO Gene Perturbation Signatures
Set type: gene perturbation
Association: gene-gene perturbation associations by differential expression of genes across RNA-seq samples from NCBI GEO
Measurement: gene expression by RNA-seq

Increased expression (1060):
ISM1, WNT10A, CCNA1, SAMD9, OAS3, RGMB, PARP6, COL7A1, GIPC3, ISYNA1, MYPN, SSBP3, TMEM131, NRG1, ZNF185, DIAPH2, ZDHHC14, BTRC, TCF7, PPM1K, PAGE5, SCARB1, ARF4, EIF2AK2, FOXO1,
HLA-B, KRT18, PXK, BCL2A1, BAZ1B, SPOCD1, TXNRD2, IRF2-DT, GADD45A, CACNA2D1, TNFSF10, AKNA, NFE2L3, NES, STN1, FAIM2, ZNFX1, TM9SF2, CADM1, CASP8, GPC5, STT3A, PUS3, FHAD1, ACTG2,
PTCHD4, TAOK3, IFITM3, NLRP1, CUL1, RBMY1B, ZNF761, TNFAIP3, FYN, JAM2, HERC4, CALHM2, LIF, CLEC2L, CALU, KIF7, TCHP, SLC7A1, RASA3, ITGB1BP1, CRACR2A, TNFAIP8, CCN2, IL18RAP, COL13A1,
CDC45, TXNIP, DLX2, PNLDC1, EPPK1, USB1, CLEC4E, PAX8, FHL2, ADAD2, CCNYL1, PAGE2B, PDE3A, DNAJB9, LAP3, CLIP1, SATB2, B2M, SMIM45, CALHM6, FYRD1, CNGB1, SPEG, H2BC3, IFI44L,
MFSD1, SCGB1D1, ASH2L, CABCOCO1, IER3, MND1, LRRC34, MYO1B, GBP2, ACSL5, COL23A1, SELENOP, CALD1, FKBP7, FRG2C, STOM, TMEM171, PLIN4, LYN, ITPR2, VSIG2, CASP4, EIF1AY, PCDHGB5, MAGEB2,
WT1, RPP25, GPX8, PTPN12, FBXO39, HTATIP2, IFI16, KRT75, WASHC3, BMPR2, MID1IP1, CXCL11, PLOD3, TSPY10, NCOR2, POGLUT3, MAST4, DLX1, MAOA, TSPY9, CHSY1, MAGEA12, SGCB, MICALL1, NEU4,
KLRF1, ARHGAP22, TTLL2, NFXL1, ADAMTS9, NKX3-1, DPYS, C4orf54, ACTBL2, GABRA3, RAD54B, ARHGEF12, ANXA8L1, CSF2RB, PIP4P2, MDFIC, PDIA4, VTA1, LXN, CHST15, SPIDR, RTL1, NALCN, DENND2D, HARS1,
ARAP2, TFRC, SLAMF8, KATNAL1, RAPGEF2, RFLNA, GLCE, PARP12, TRIM69, JRKL, DKK1, ZFP36L2, LHFPL6, TOX4, USO1, DYNC1I1, ETV5, PLK3, MAGEA10, IGFBP1, TGFBR1, FMN1, PKIA, WDFY1, XAGE1A,
POFUT4, GALNT5, CCDC194, PLSCR1, PRNP, TPCN1, PYCARD, RABGEF1, NEGR1, NRIP1, ZNF829, MAP1LC3B, CDH20, ENG, STAMBP, CORO2B, H2AC1, PARVA, HELZ2, SLC15A5, ELOVL3, LRIF1, TH, EPCAM, UTY,
ZNF697, CLCN4, RGS20, RCN3, PSMD14, GDI1, SPRY2, NLRP3, HSP90B1, VCAM1, TPM4, NPIPA8, ZIK1, MX2, IQGAP1, CHST11, TBX18, OSBPL6, PARP4, NPIPA3, KRT15, DIPK1C, CD248, MAGEB1, AREG,
NPRL2, SERPINB8, KRT17, IGSF1, FPR1, LHFPL2, SLC6A9, HPS4, NLGN4X, POLE4, FBN1, RUNX3, ERICH3, DNAH10, INSYN2B, SCARF2, SLCO1B3, CDK17, SORCS1, ARFGEF3, IL13RA1, FRMD6, DDX50, DHX34, SYNPO2L,
RCBTB2, LPCAT2, HAPLN1, PTPN9, INHBB, SH2D1B, PLP2, SPANXN1, NT5C2, CD9, APCDD1L, LCNL1, ZNF22, FBXO10, SEC31A, MCMBP, ITGAE, P4HA2, ICAM1, GOLIM4, SLC43A3, CPA6, ARRDC4, HERC6, NLRC5,
CKAP2L, ZNF665, IGFBP4, UBASH3B, MMP13, DTNA, CHEK1, RAB27A, TFIP11, MAGEA4, COL9A2, NCAM1, EPC2, ZNF398, PPP2R2D, NKAPD1, GARIN1B, S100Z, IFI6, RAD50, PLEKHG4B, TCTN3, CXCL8, RND3, MON2,
KMT2E, GAGE12H, ALOX5AP, SPHK1, ERP44, NUCB2, PDE4A, ABHD11, CLMP, WDR91, EMC1, SH2B3, MYL9, IFI27, RIPK1, RORB, SPTBN1, IFIT1, DAZ1, MGAT5, PTHLH, NMNAT2, PSORS1C2, SPATA31E1, PLEKHO1,
TRIM14, SSX4B, MYEOV, ADCY8, TYROBP, PTPRQ, MAP4K4, MFSD2A, PHKA2, APOL6, CKM, ADGRG2, UFD1, PELI2, GTSF1, SLC1A3, PARN, MX1, RASSF3, AKAP12, CFH, MAML2, UGP2, IL17RA, DDX10,
ATP2B1, MMP16, TP53RK, PCDHGA5, CD47, SPANXD, S100A1, F2RL2, MAPK8IP2, PMAIP1, FAM167A, COL1A1, TCF19, TMEM87B, BMP10, POLH, FGF18, EDA2R, DAZ4, TCAF1, PPP1R9B, TRIM22, KRT86, SH3RF2, F2RL1,
SLC15A3, BID, POFUT1, USP4, KCNMA1, ACVR1C, PMP22, GRPEL1, IFITM1, CT45A10, CD274, SLC39A13-AS1, TMEM62, SOX18, MAP3K7CL, BIRC3, MINDY4, PPP3CC, JAK3, IFIT2, STK32B, SIPA1L1, KLHDC10, IRF9, H2BC6,
MAGEA1, DUSP7, PARP8, BLCAP, ITPRID2, OLFML3, CCDC15, WDR44, CAPN14, EVA1A, BEX5, PVALEF, COL5A2, SPRED1, RTCA, PQBP1, EXOC6B, CLCA2, MSRB3, NDNF, FOXI2, ODF2, PSMC2, QRICH2, DLX5,
MTFR2, TNF, SH2D3C, RIOK3, MTHFD2, ZFY, SNAP29, ISG15, IRAK2, FRMPD4, PLXNA2, SCNN1B, USP18, SPIRE1, KLHL14, EP300, PGM3, EXOSC1, SHB, OSBPL3, RBM11, GJA1, MACO1, APOBR, CLEC5A,
CALM1, BTN3A2, SS18, SLC24A1, ATL1, NDEL1, UFM1, LRRC15, NEDD4, ZNF518B, ARHGEF7, KDM7A, CDCA7, XAF1, MGLL, PLEK2, STAMBPL1, EXOC1, ITGB8, ROS1, NID1, TMEM150B, LRRC43, TUBA3C, PTPRR,
C1orf21, GNGT2, NLGN4Y, RRM2, GAGE12E, SLC7A8, SRPX, VSIG1, MYD88, SLK, PID1, IRF7, JHY, ECM1, ZC3HAV1, LRRC32, C6orf141, TNFRSF14, MDK, NELL2, TTC9, OTOGL, ROBO4, INPP5D, NYAP2,
LAMA1, GJA3, NPR1, PHC2, SHISAL1, ARHGAP4, CEP164, GPR158, PHF11, PRRX2, STK10, DSPP, HYOU1, GABRB1, TRPV2, RTL10, MARCHF3, PAGE2, EMC7, PNMA6E, HEYL, THBS2, EPSTI1, MAGEA9B, CDC42EP3,
UNC13D, ANTXR2, SLC8B1, UCN2, PTPRB, FOSL1, KLHL2, BIRC2, DCBLD1, MAGEA2B, CXorf49B, STK4, TSPY4, LOXL3, VRK2, MYLK4, SLC4A1AP, PCDHGA11, ZNF616, SMYD2, HEG1, FOXG1, MAP2K3, WTAP, STAT2,
NOP14, IL7R, EDNRB, BCCIP, BCL2L15, ARSI, CHST1, MAP3K4-AS1, COL5A1, MAGEB17, IRF2, CA12, PSTPIP2, SCARB2, WDR70, DCHS1, ZNF275, SPATA18, DGKI, SP100, NIPA1, PARP9, PDGFRB, DOCK9, SLFN13,
RNF14, DDX60, DUSP16, RGS9BP, DNAJC15, RTL3, SAMD9L, CACNA1G, ZNF469, ARHGEF35, PDLIM5, TNFSF13B, GAGE2A, GLI2, NFKBIA, PLCL1, NRBF2, P4HA1, PTX3, KRT79, GRAMD2B, CDH13, PTGES, CHD1L, GNL2,
NR5A1, POLR3A, ASB5, NRIP3, LARP1B, TEX11, SH3PXD2A, AFF2, EIF2AK3, TTLL11, SYTL1, EVC2, ADGRB2, PBDC1, RBMY1D, ST3GAL4, CD83, PAG1, TXNDC15, PCDH7, CAMK2B, TDRD3, ADPRHL1, CEP89, ELMO2,
CALB2, SPTAN1, NCOA7, BUB3, GUCY2C, SLITRK1, PDCD1LG2, SAMHD1, TSPY2, SOX9, GYPC, ZC3H12C, NIPAL2, JPH2, CASK, ASB2, NR1I2, PRKAB1, FASN, FBLN2, SORCS2, F3, INHBA, ARHGAP19, RBP4,
IFI44, H4C15, ZNF43, TCIM, EPB41L3, FAM216A, KLHL42, ETV6, NHSL1, LYPD1, SEC22B, IGFBP5, SYN2, DENND10, C11orf52, PPIF, BST2, TMEM9B, LYAR, MCFD2, IRF6, SRPK1, ANKRD1, ZNF528, BAIAP2L1,
DNAJB11, PLCL2, ULK2, SUSD3, NCOA4, GAGE12J, RTL5, MCTS2, HTRA1, REC8, TGFB1I1, ZNF699, METAP2, SKAP1, OAS1, HAVCR2, PCDHGB7, ATP4B, FBLIM1, NUAK1, HOPX, HAUS7, NBPF8, CTIF, NUDCD1,
SLC25A28, ADAR, LUZP1, C5orf46, ELOVL6, PON2, OR6F1, PLEKHA1, ACTA2, PXDN, GOLGA8B, BHLHE41, CTAG2, DERL1, PTPRN2, GALNT3, PHETA2, PLAA, FMNL3, SELENOS, TRIM21, TARS3, SAGE1, RAB17, GFOD1,
DUSP5, CHST2, CPE, KCNQ5, SRF, IWS1, CASP14, TRIM25, DNAJC9, YAP1, MECP2, TACR2, ACTN3, CD40, SEC14L3, NEFH, GAGE13, ARHGDIB, TMEM158, PRLR, MYRFL, ADPGK, LAMB3, POMZP3, AP1S2,
FOXC2, STAT5A, ACSL1, CKAP2, NVL, AK5, IFIT5, LOXHD1, RANBP1, SCO2, INPP4B, ZPR1, TAGLN, CD59, SRD5A2, PDLIM2, SENP5, CSGALNACT2, SSH1, FIP1L1, PDIA3, TACC1, UBE2L3, CSAG3, CCL26,
RAB11FIP4, SRGN, TPM2, BAHCC1, C16orf82, IFIH1, OGA, CHST10, TBX15, ABI3, KDM3A, ENPP1, PNPT1, ACOT9, STXBP6, SPANXB1, PITHD1, APOA4, CLDN1, DRICH1, MOGAT3, UNC5B, NCF2, CPAMD8, PSME2,
ASS1, GAGE12F, ADO, LCT, AP3M2, GAGE12C, AKR1C8, CYTIP, H2BC14, PNO1, TDRD7, SH3RF1, CNIH3, SPATA22, IL18R1, IL21R, ARL2BP, PASD1, SHFL, FAM25G, TOX, LYVE1, LRRC8C, PTPN20, LPXN,
TANGO2, POLR3D, SEMA3C, SLC24A3, VEGFC, SLC20A1, BACE1, ATP1B3, RIOK2, EOLA1, HLA-F, GAGE12G, TMED7-TICAM2, STYK1, ZNF502, PCSK1N, HS3ST3A1, SLITRK2, C6orf89, CD163L1, HIRA, LMO7, ARHGAP31, SAMD5, PSMC1,
ANKRD44, TNNC1, TMEM216, SLC13A3, ETV7, CFTR, LONRF3, TAC4, ACTR3, APBB2, OAS2, PTPN7, STC2, CCDC9B, ITPRIP, ZNF521, DNAJC3, TCF7L2, BICD1, TNNT3, H1-1, CSAG1, IDS, RSAD2, KIFBP,
CAPRIN2, LIMCH1, PPIB, PDCD5, ADPRH, RNLS, COG5, LCK, AFAP1, S100A4, SMIM29, MARVELD1, SLAMF7, PTS, CPED1, ACVR1, UPK1B, PLEKHG1, DNAJA1, JAK2, AQP2, ARHGAP42, PDE8A, GBP1, TWIST1,
FGF5, DNMBP, PRR20G, RIGI, GRK5, HTR7, MYOF, ABTB2, L1CAM, IFIT3, DGCR8, DTX3L, LY6E, RRM2B, PTPRM, EIF2AK4, TLR4, HECTD4, CKAP4, GLDC, EPS8L1, ECE1, RFTN1, SPANXA2, PLVAP,
C2CD2L, SDC4, TFCP2, SP140L, EIF2B4, ROBO3, ADAM23, RAC2, YIPF1, INPP1, GLOD5, RTL9, STX12, UXS1, RALB, CORO2A, TRIM55, DDX60L, PDCD11, ZNF140, WAS, ERC2, OSBPL1A, FLG, TGFA,
NT5E, SBDS, TMEM165, PARP14, C1QTNF1, NAMPT, SNX19, PCSK7, AOX1, RBMY1F, SP5, GAGE12D, NUB1, CLIC3, CCNQ, SPATS2L, SCG5, PIK3R5, ANKRD28, SH3RF3, ETS1, GAGE2E, CD82, CDH2, TMIE,
EIF3M, SERPINB5, TUBGCP5, RBM46, RAI14, TMEM26, CPA4, EPB41L4B, MFAP5, ZFP3, MAGEC2, SRRD, ZNF221, ZNF474, KCNJ15, AMIGO2, IL36R, EGFL6, DNAJB6, ALG9, SEMA7A, ARC, STAM2, GLIPR1, INPP5F,
SH3KBP1, NDUFV3, DEGS1, PER2, APOBEC3G, IQCB1, ATF3, CNRIP1, DCAF12L2, IRF8, PPID, LY6D, TIMP3, N4BP1, SEC14L2, SDC3, DNTTIP1, ERLEC1, SGMS1, ZNF202, MSLN, EML4, CEP120, IGF2BP2, LIMA1,
BCS1L, GPR176, PPFIBP1, PPM1F, TIGD2, ADHFE1, PAPPA2, NOP56, MYO7B, PI4KA

Decreased expression (889):
AASS, ABCA12, ABCC5, ABCC6, ABCD4, ABCG2, ABTB3, ACBD4, ACBD5, ACBD7, ACP6, ACSF2, ACSM2A, ACSM3, ACSM5, ACTR3C, ACVR2B, ADAMTS10, ADAMTS12, ADAMTS15, ADAMTSL3, ADAMTSL5, ADAP2, ADCY6, ADGRB3,
ADGRE1, AGA, AGPAT5, AHNAK2, AIG1, AJAP1, AKR1C1, ALDH1A2, ALDH1L2, ALPK1, AMACR, AMOTL1, ANKHD1-EIF4EBP3, ANKMY2, ANKRD10, ANKRD13B, ANKRD2, ANKRD29, ANKRD33B, ANKRD6, ANKS1B, ANTXR1, AOPEP, AP5S1, APBB1,
APPBP2, ARHGAP12, ARHGAP21, ARHGAP28, ARHGAP39, ARHGAP6, ARHGAP8, ARHGEF10, ARHGEF3, ARHGEF9, ARID1A, ARPIN-AP3S2, ARRB2, ASAP3, ASRGL1, ATG2B, ATP5MC1, ATP6V0A1, ATP6V1A, ATP7B, ATP8A1, ATP8B2, ATP9A, ATPAF2, ATXN2,
AUTS2, AVL9, AXIN2, BDH1, BDH2, BECN1, BEND5, BHMT2, BICDL1, BIVM, BLMH, BLTP2, BNC2, BRAT1, BRCA1, BRSK2, BRWD3, BTBD8, C14orf132, C15orf62, C17orf58, C17orf75, C1GALT1, C1orf56, C20orf96,
C2CD3, CA13, CACNB1, CAMK2N1, CAMSAP3, CASC3, CBX1, CBX2, CCDC106, CCDC120, CCDC149, CCDC180, CCDC57, CCDC80, CCDC97, CCN3, CCT6B, CCZ1B, CD177, CD24, CDC27, CDC6, CDK12, CDK5RAP3, CDKN2AIP,
CEBPA, CELSR2, CELSR3, CEP70, CFAP206, CFAP20DC, CFAP221, CFAP46, CFAP73, CFAP97, CFI, CHAD, CHD3, CHD6, CHD8, CHIC1, CHN1, CHRDL1, CHST12, CHST13, CHST9, CLASP1, CLBA1, CLN8, CLTC,
CNN1, CNOT7, COA1, COA3, COL11A1, COL12A1, COL26A1, COL4A5, COMMD3-BMI1, COMMD6, COQ5, COX11, CPEB1, CPT2, CRB3, CREB3L4, CRLF3, CTSC, CTSH, CTSV, CUL9, CWC25, CYB5A, CYP26B1, CYP27B1,
CYP2U1, CYP4F11, CYP4F2, CYP4V2, CYP7B1, CYRIA, DAGLB, DBF4B, DBNDD1, DBNDD2, DCLK1, DCTD, DDC, DDX52, DEFB1, DENND1C, DHDH, DHRS11, DHRS9, DHTKD1, DHX40, DHX8, DIP2A, DIP2C, DNAAF11,
DNAAF19, DNAAF4, DNAAF5, DNAAF9, DNAJB13, DNAJC12, DNAJC13, DNAJC7, DNASE1L2, DNASE2, DNM1, DNM2, DNMT3A, DOCK11, DOCK3, DOCK6, DPY19L1, DRC4, DSC3, DUSP3, DYNLT2B, EBF3, ECHDC2, ECHDC3, EEPD1,
EFNA5, EFTUD2, EGFR, EHHADH, EIF4E3, ELFN1, ELOVL7, EME1, EML5, ENDOD1, ENPP4, EPB41L4A, ERBB2, ERI1, ERICH1, ERMP1, ERO1B, ESPL1, ESRRG, ETFRF1, ETNK1, ETV1, EZH1, FAAH2, FAHD1,
FAM117A, FAM149A, FAM162A, FAM168A, FAM184A, FAM222B, FAM227B, FAM47E-STBD1, FAM53A, FAM86B1, FAM89A, FANCA, FANK1, FAT1, FBF1, FBXL20, FBXL7, FBXO25, FBXO44, FGD4, FGF12, FGFR2, FGFR3, FHDC1, FHIP1A,
FN3K, FNDC4, FNIP1, FOXO4, FREM2, FRG1, FRG2B, FRK, FRMD5, FRMPD3, FRRS1, FZD2, GAA, GABRB3, GALM, GAREM2, GATAD2B, GDAP1, GDPD1, GFAP, GGNBP2, GJB4, GJD3, GKAP1, GLCCI1,
GLUL, GMCL2, GMNC, GNG4, GNMT, GOLGA8H, GOSR1, GOSR2, GPATCH8, GPC6, GPIHBP1, GPR137B, GPR137C, GPR160, GPR162, GPRASP2, GPRIN3, GRIN2A, GRIN2B, GRIPAP1, GRK3, GSTM3, GUCY1A1, HCN3, HDX,
HEATR6, HECW1, HELZ, HEXIM1, HEXIM2, HIF1A, HLA-DMB, HLF, HMGN5, HNRNPH1, HOGA1, HOMER2, HOOK1, HOXA10, HOXA13, HOXA2, HOXA5, HOXA7, HOXA9, HOXB3, HOXB4, HOXB5, HOXB6, HOXB7, HRNR,
HROB, HS6ST2, HSBP1L1, HSD17B12, HSD17B4, HSPA1B, HUWE1, ICA1, ICAM5, ICOSLG, ID1, ID3, ID4, IFT20, IFTAP, IGF2BP3, IL21, IL6R, IL7, ING3, INPP5B, INTS2, IRAK1BP1, IRF5, ITIH5,
JAG2, JMJD7-PLA2G4B, JMY, JPH1, JSRP1, KANSL1, KAT7, KCNH2, KCNJ8, KCNK2, KCNMB4, KCP, KCTD12, KDM4D, KDM5B, KIAA0040, KIAA1671, KIF18B, KLHL11, KLHL13, KLHL24, KLHL27, KPNB1, KRABD2, KRT10,
KRT222, LARP4B, LAYN, LBHD1, LBX2, LEF1, LFNG, LIN7A, LINC02610, LIPC, LIPE, LLGL1, LMBRD2, LMF1, LONRF1, LRCH2, LRFN3, LRIG3, LRRC37A2, LRRC37B, LRRC75B, LRRK2, LSR, LUC7L3, LYPD6,
LYRM9, MACROD2, MAGED4, MAGED4B, MAGEF1, MAP2K6, MAP3K14, MAP4K5, MAP7, MAPK10, MAPT, MARCO, MATCAP1, MATCAP2, MBD4, MBTD1, MCPH1, MED12, MED24, MFHAS1, MGMT, MICOS10, MISO1, MKS1, MLLT10,
MLLT6, MLPH, MLXIPL, MMP15, MMP28, MMP7, MORN1, MPC2, MPG, MPLKIP, MPP2, MPP3, MRGPRX2, MRNIP, MRPL10, MRPL41, MRPL45, MSI2, MSL1, MSRA, MSX2, MTMR1, MTMR4, MTMR9, MYH10,
MYH7B, MYO18A, MYO19, MYO1D, MYOM2, MZF1, NAGLU, NAT9, NBEAL1, NCOA2, NDN, NDRG4, NEIL2, NEIL3, NF1, NFIA, NFIB, NFKBIZ, NINL, NIPSNAP2, NKIRAS2, NLK, NME1, NMT1, NMU,
NOD1, NOTUM, NOXA1, NPAS2, NPBWR1, NPEPPS, NPRL3, NPS, NPY4R2, NR0B1, NR1H4, NR3C1, NR3C2, NR6A1, NRP1, NSF, NTM, NUP210, NUP62CL, OBSCN, ODAD4, OR2I1, ORMDL3, OSBPL7, OTUD3,
P2RY2, PABPC5, PAIP2B, PAPPA, PARD6G, PAX9, PCCA, PCDH18, PCDHA4, PCDHB13, PCDHB2, PCGF2, PCSK5, PCTP, PDE4D, PDK2, PDK3, PDK4, PDPN, PDZK1, PEPD, PER3, PEX12, PFKFB2, PFKFB3,
PGBD5, PHF12, PHF21B, PHLDB3, PHYH, PICK1, PIERCE1, PIF1, PIGM, PIGU, PIP4K2B, PITPNM3, PKDCC, PKHD1, PKIG, PKN3, PLA2R1, PLAAT1, PLCB1, PLCH1, PLEKHA7, PLEKHA8, PLEKHH2, PLXDC2, PMS2,
PNPO, POFUT3, POLE, POMT1, PPARG, PPARGC1A, PPDPFL, PPFIA3, PPME1, PRAG1, PRG2, PRKAA2, PRKCZ, PRKD2, PROC, PROCA1, PRODH2, PROS1, PROSER3, PRPF18, PRR11, PRR5L, PRRG4, PSG3, PSG4,
PSG5, PSG6, PSG7, PSG8, PSG9, PSMD11, PTGER2, PTGR1, PTGR2, PTH1R, PTK7, PTPRD, PTPRS, PVR, RAB29, RAB38, RAB3IL1, RAB40B, RAD51C, RAD51D, RALGAPA2, RANBP17, RAP1GAP2, RARRES2, RASSF2,
RBM15, RBM33, RDM1, RECQL5, RFX2, RFX3, RHBDL2, RIDA, RNASEL, RNF128, RNF144A, RNF43, RNFT2, RPA3, RRAGD, RTL8B, RUNDC1, RWDD4, S100A2, SAMD11, SAMD12, SARM1, SCAMP5, SCX, SDK1,
SEMA6C, SERF1B, SERPING1, SETBP1, SEZ6, SFMBT2, SFRP4, SGSH, SGSM2, SH2D3A, SH3GL3, SHANK2, SHF, SHH, SHISA9, SHOX2, SIAH1, SIX4, SKA2, SKAP2, SKIDA1, SLC12A7, SLC16A7, SLC17A2, SLC18B1,
SLC1A1, SLC22A23, SLC23A1, SLC25A23, SLC25A4, SLC25A41, SLC2A10, SLC2A11, SLC35B1, SLC36A1, SLC38A5, SLC46A1, SLC47A2, SLC49A4, SLC5A9, SLCO4C1, SLFN11, SLITRK4, SLITRK5, SLX4, SMKR1, SMOX, SNF8, SNTG1, SNX10,
SNX11, SNX25, SOCS4, SP4, SPACA9, SPAG5, SPAG9, SPATA6, SPATC1L, SPIRE2, SPOP, SRPX2, SSH2, ST6GAL1, ST6GAL2, ST8SIA2, STAT5B, STON1, STON2, STOX1, STOX2, STRADA, STX11, SUGP2, SULT1A1,
SUPT4H1, SUPT6H, SUZ12, SYBU, SYK, SYNC, SYNRG, SYT16, SYTL2, SYTL4, SZT2, TADA2A, TAF15, TAF3, TAF6L, TAOK1, TAS1R3, TASP1, TBC1D3B, TBC1D3I, TBC1D3L, TBC1D8, TBKBP1, TCEAL6, TCTN2,
TDRP, TENM3, TENM4, TET1, TEX15, TFCP2L1, THNSL1, THRB, TKFC, TLR3, TM7SF2, TMC3, TMC4, TMEM184A, TMEM254, TMEM35B, TMEM38A, TMEM53, TMEM63A, TMEM63C, TMEM67, TMEM80, TMEM86A, TMEM98, TMT1B,
TNFAIP6, TNFSF12, TNK1, TNKS, TNRC6C, TOM1L1, TOP2A, TP73, TRA2A, TRABD2A, TRAM1L1, TRAPPC11, TRIM37, TRIM65, TRO, TRPM4, TSC1, TSPAN6, TTC28, TTC8, TTLL3, TTLL6, TTLL7, TUB, TUBA1A,
TUBD1, TUBG1, TULP4, TUSC3, UAP1L1, UBD, UBXN7, UFSP2, UGT1A8, ULK4, UMAD1, UNC119, UNC13B, UNK, USH1C, USP2, USP32, USP6NL, UTRN, VAT1, VAV3, VMA12, VMP1, VPS37A, VPS41,
VSTM4, VWA5B2, VWDE, WASF3, WDR31, WDR37, WDR72, WIPF1, WIPF2, WLS, WNT2B, WNT3, WSB1, WWC2, WWOX, XK, XKR3, XKR6, XYLT2, YOD1, ZBTB12, ZBTB40, ZBTB46, ZBTB47, ZC3H10,
ZC3H12B, ZC4H2, ZDHHC2, ZDHHC23, ZDHHC4, ZFHX4, ZFP90, ZIM3, ZKSCAN3, ZMAT1, ZMIZ1, ZMYND11, ZNF248, ZNF287, ZNF316, ZNF337, ZNF362, ZNF415, ZNF426, ZNF429, ZNF444, ZNF483, ZNF540, ZNF554, ZNF571,
ZNF572, ZNF584, ZNF585B, ZNF589, ZNF596, ZNF607, ZNF652, ZNF726, ZNF727, ZNF747, ZNF76, ZNF830, ZNHIT3, ZSCAN18

Gene set: GSE223893_2_v_9_setd2_human
786 0 setd2 wt cell bmn10nm rep1 renal line clear carcinoma vs 786 0 setd2 ko cell dac100nm+bmn10nm renal line clear carcinoma (RummaGEO, )
Study: GSE223893
Link: https://rummageo.com/term-search?q=GSE223893
